# CRCGN011_HEPG2_24H:H17

Organism: Homo sapiens
Source: Harmonizome dataset Carcinogenome Chemical Perturbation Carcinogenicity Signatures
Set type: small molecule perturbation
Association: gene-small molecule perturbation associations by differential expression of gene following small molecule perturbation
Measurement: gene expression by L1000 assay

malathion 1.32 um perturbation at 24 h in HEPG2 (Carcinogenome)

Increased expression (45):
GPER1, MNAT1, INTS3, ABCC5, TLR4, PPARG, LAGE3, STIMATE, ADRB2, CSK, PHKG2, RRS1, CCL2, KCNK1, NUDT9, SSBP2, NMU, RXYLT1, TEX10, EVI2A, CHAC1, ZNF589, TLN1, BIRC2, CHN1,
EXOC2, SNCA, C1QTNF3, LRRC49, PLPPR1, WIF1, RAB26, NME7, SHMT2, EEF1E1, POLM, DUSP3, EPS8L2, PIGN, WASF1, TMEM47, KCTD5, AASDHPPT, HMOX1, OMG

Decreased expression (51):
- TARBP1 (tRNA guanosine 2 -O-methyltransferase TARBP1)
- SCAND1 (SCAN domain containing 1)
- UGDH (UDP-glucose 6-dehydrogenase)
- ZDHHC6 (zDHHC palmitoyltransferase 6)
- CD320 (CD320 molecule)
- PECR (peroxisomal trans-2-enoyl-CoA reductase)
- KDM3A (lysine demethylase 3A)
- PPP2R3C (protein phosphatase 2 regulatory subunit B''gamma)
- LDHD (lactate dehydrogenase D)
- CHMP4B (charged multivesicular body protein 4B)
- CASP3 (caspase 3)
- DNAJA3 (DnaJ heat shock protein family (Hsp40) member A3)
- IARS2 (isoleucyl-tRNA synthetase 2, mitochondrial)
- ST6GALNAC2 (ST6 N-acetylgalactosaminide alpha-2,6-sialyltransferase 2)
- MAPK13 (mitogen-activated protein kinase 13)
- DHRS7 (dehydrogenase/reductase 7)
- PEG10 (paternally expressed 10)
- EIF5 (eukaryotic translation initiation factor 5)
- YME1L1 (YME1 like 1 ATPase)
- ADI1 (acireductone dioxygenase 1)
- AZGP1 (alpha-2-glycoprotein 1, zinc-binding)
- CCNB2 (cyclin B2)
- GNA11 (G protein subunit alpha 11)
- FASTKD5 (FASTK mitochondrial RNA regulator 5)
- VDAC1 (voltage dependent anion channel 1)
- HEATR1 (HEAT repeat containing 1)
- GRN (granulin precursor)
- ACO2 (aconitase 2)
- CHIC2 (cysteine rich hydrophobic domain 2)
- ASCC3 (activating signal cointegrator 1 complex subunit 3)
- PARM1 (prostate androgen-regulated mucin-like protein 1)
- NID2 (nidogen 2)
- STRA6 (signaling receptor and transporter of retinol STRA6)
- HMG20B (high mobility group 20B)
- PACSIN2 (protein kinase C and casein kinase substrate in neurons 2)
- PRPF4 (pre-mRNA splicing tri-snRNP complex factor PRPF4)
- LGALS9C (galectin 9C)
- SLC49A3 (solute carrier family 49 member 3)
- BTG1 (BTG anti-proliferation factor 1)
- ATP6V0C (ATPase H+ transporting V0 subunit c)
- LOC124906748 (beta-defensin 4A)
- ACAA1 (acetyl-CoA acyltransferase 1)
- KIF14 (kinesin family member 14)
- TRPC4AP (transient receptor potential cation channel subfamily C member 4 associated protein)
- MAP4K4 (mitogen-activated protein kinase kinase kinase kinase 4)
- VWA1 (von Willebrand factor A domain containing 1)
- JOSD1 (Josephin domain containing 1)
- TLCD3A (TLC domain containing 3A)
- ZNF506 (zinc finger protein 506)
- SPRY4 (sprouty RTK signaling antagonist 4)
- DUSP5 (dual specificity phosphatase 5)
